Set: K562 S3I-201 100NM 24H
Species: Homo sapiens
Database: Enrichr library Sciplex Drug Perturbation Signatures 2025
Set type: genes differentially expressed after treatment with a drug or compound
Resource: https://jaspar.elixir.no/

Up-regulated or higher (499):
HYOU1, SIPA1L3, TMED3, GAN, KATNIP, LARS2, SET, ANXA4, ALG8, XRN1, MUSK, BRIP1, RPL14, RPS12, SCAI, SRSF4, ABCF2, COX6A1, LPGAT1, CMPK1, FASN, FUS, SF3A3, FLOT2, RPL32,
FTH1, DMD, MICU1, GTF2I, ATF6, RHAG, UBB, RPTOR, SEC16A, GSPT1, SREBF1, EIF3A, KNTC1, CHD8, EGFL7, ENO1, UBR3, RPS6KA2, PPP2R5C, PTPN12, FXYD5, MBTD1, YWHAZ, C1GALT1, RHEB,
CAND1, TNPO1, PKP4, SLC35F2, DST, RAB10, ADGRB3, GGA3, TAOK3, CD151, HNRNPU, ZNFX1, ENSA, PSMB7, STIM1, SLC25A17, FBXO28, BTBD9, CENPP, BCAS3, RAD23B, RPS13, COPA, GIT2, GNPDA1,
BCLAF1, COLGALT1, TOR1AIP2, TNPO3, ZNF207, RPN2, STAU1, TBL1XR1, RSRP1, CNTNAP2, PDZD8, UBQLN1, DDX18, DHX32, SNX5, ITCH, RORA, WDR70, PEX14, VDAC2, CHAF1A, PRPF8, TMEM131, DIAPH1, MCU,
SEC31A, SRSF10, CDC73, HAUS2, ZNF787, GIGYF2, DGLUCY, PLEC, MINK1, DRC8, ARHGAP24, ALDH1A1, ARHGEF6, PDIA3, RPL5, RHCE, CBFA2T2, NUP210, ACTG1, AKAP11, FADS2, KIAA0513, MYADM, THOC2, ZSCAN12,
HBG1, LEPROT, PHIP, TPGS2, ZNF586, CAPZA1, GABPB2, RFWD3, ATP5MC3, MYBL2, PTBP3, NASP, MAP4K4, PER2, HNRNPD, ORC5, TMEM87A, UBE2H, XKR3, ZNF146, PTK2, ANXA2, SLC25A16, GCC2, NUP35,
LIMD1, NT5C3A, AKAP9, WDR36, PRRC2B, SPECC1, PLEKHA5, BUB1, RPSA, PPP3CA, PUM3, RPS8, TRIP12, ACAP2, TNRC6A, IBTK, OSBP, RHOG, LLGL2, DAGLB, ZBTB20, TPR, PRMT7, CDH12, XPO1,
DPEP2, CAPN7, KANSL3, FOXP1, POLK, PHF21A, DLG5, TBCA, GOLGA2, MDH1, STT3B, NKTR, AHCYL1, MUC5B, TOX4, TSPAN14, CHD4, ERBIN, MTDH, SRPK2, MAP7, TOP6BL, ZDHHC14, DLG1, MAPRE2,
CNST, OSBPL9, PRAME, RERE, KIAA0232, FDFT1, LGR4, DHRS3, POTEF, ARIH1, USP47, CENPK, WSB1, SAMD8, LOC112694756, PPM1E, APP, EMP3, FKBP14, LNPEP, ZMYM2, SPRED2, DDX6, STAM, HMGN1,
SATB2, ATP5F1B, SCAP, TUBB6, SLC7A5, NONO, SRRM1, ZNRF1, EPS15L1, ANKRD26, SFTPA2, TNRC6B, PARK7, SSR3, MPG, FAF2, PGPEP1, RUVBL2, PTP4A2, NARS2, PACS1, AP3D1, AP2M1, COMMD1, BPTF,
N4BP2L2, THSD4, TNKS2, SLC25A23, UBE2E2, RPS5, COX7C, KIF13A, POM121, GON4L, MMAB, RHPN2, CHML, TUBA1B, ARFGEF1, HCFC1, PHACTR2, TMBIM6, PKN2, TUBB, MED13L, PLOD3, KDELR2, DNMT3B, ZBTB35,
UFD1, TBCK, RNASEH1, PLSCR1, SIRAL2, FAM117A, MAP2K1, KCNH2, SLC2A3, PARD3B, TMEM181, MORF4L1, USP7, HLA-E, SSR2, COLGALT2, PARP4, LRRC47, CUX1, TRIM27, RPL39, RPS3, MYCBP2, RAB31, HSP90AA1,
RO60, DPY19L4, CMTR1, BCKDHB, ARL15, LRIF1, SLC25A13, CDK5RAP2, CALR, MXI1, PUM2, PRDX5, RPL27, RBBP7, CTCF, RNF24, STRN3, ADAT2, FARS2, HNRNPAB, RPS9, RAD18, HEATR1, NIPBL, DENND1B,
FXN, SH3BGRL3, KDM5B, CLSTN1, PRKD2, PDE4D, MYO1E, TULP4, IQGAP1, OGT, CALN1, NETO2, ATXN2, SCD, BOD1L1, ADGRE5, NLK, BRINP3, NUCB1, NUDT3, PIP4K2A, GOLGB1, BTF3L4, UBE2O, TGOLN2,
UHMK1, MON2, CTCFL, ATP9B, GFM1, SYNGR2, VWDE, UROD, PCYOX1, RPLP2, ATP6V0B, GPBP1L1, KAT2B, TRPS1, NUCKS1, EVI5, TET1, HUWE1, CTSD, ERI3, RAP1B, ZFR, CNTN1, DCAF7, CLSPN,
MAP3K1, HBE1, EIF2AK4, SCAF11, DHX29, TLN1, CCNI, ASPM, RPLP1, KIAA1191, CYTH3, LMTK2, CNKSR3, PLD3, UBR5, WBP11, ZNF638, UNK, SLC71A2, PTPRJ, ELP4, UTRN, GOLIM4, SEC63, CBR4,
RESF1, GNAS, BAZ2A, TAPBP, KTN1, POLR3B, RFX7, RAPGEF1, RABGAP1L, VPS8, DYNC1H1, MFHAS1, LSM8, GALNT10, YWHAG, RACK1, NRM, SMG7, PLIN4, SMURF2, STXBP5, PRKCSH, MBNL1, GAPDH, RPS29,
FAM222B, PPP6R2, FTL, RPL10A, MFGE8, DIP2B, HIVEP1, EPC1, STT3A, RPL7L1, CREG1, HMGB2, CCZ1B, ATG5, ECPAS, P4HA1, CAMSAP2, BMAL2, IGF2BP1, PPIB, TAF15, AGO4, EDEM3, ITGA2B, CHORDC1,
TASOR2, SIRT1, PPP1R9B, HMGB1, TM9SF3, STK40, SRPK1, ARID1B, PLCB1, TP53BP1, PARD3, ACBD3, NFIA, KIF13B, MAGED1, DCUN1D5, ANKRD28, HECTD4, MRPL13, RAD21, EEF2, NUDT19, CALU, HNRNPC, QSOX2,
SNX9, ARID4B, SORT1, NAP1L1, UBE2B, VCP, TAF1, ARTN, LMBR1, BMPR1A, PDCD11, SERPINB6, CAMKK2, ZNF407, NOP58, MAP3K20, RPLP0, U2SURP, G3BP1, IQGAP2, BBLN, TXNIP, INTS9, PRRC2C

Down-regulated or lower (499):
AAGAB AAK1 AARS1 ABCA7 ABHD5 ABL1 ACBD6 ACLY ACSS2 ACTN4 ADGRV1 AFF4 AGAP1 AGO3 AGPAT3 AHNAK AIG1 AIMP1 AK1 ALDH1A2 AMBRA1 ANKIB1 ANKRD11 ANKRD13C ANKRD17
ANO10 ANTXR2 ANXA11 APOO APTX ARB2A ARF1 ARID1A ARID3A ARL5A ARL8B ARPC5 ASPH ATF7IP2 ATG7 ATP2A2 ATP5MF ATP6V0A1 ATP6V1H AXIN1 BACH2 BAZ1B BCL2L1 BIN3 BLTP3A
BMP2K BNIP3L BRAF BRCA1 BRCC3 BSG BTBD1 C2CD3 CAB39 CAMSAP1 CAP1 CARD11 CASC3 CBX3 CCDC57 CCND3 CCNL2 CCNT1 CCNY CCSER2 CDC14A CDC27 CDC42BPA CDC42SE2 CDIN1
CDK8 CDKAL1 CDR2 CENPC CEP192 CEP295 CEP85 CERS6 CFAP161 CHD1L CKB CLN6 CLOCK CMSS1 CMTM4 CNOT10 CNOT4 COA1 COMMD10 CPEB4 CPPED1 CRADD CRPPA CSNK2A2 CTBP2
CTDSPL CTPS1 CYTH1 DCTN4 DCTN5 DDIT4 DENND4C DHX15 DIAPH3 DLGAP3 DNA2 DNAAF9 DNAH14 DOCK9 DTL DYNC1LI2 DYNC2I1 EEF1D EFTUD2 EIF1AX EIF2AK3 EIF3E EIF3H EIF4G1 EIF4G3
ELF4 ELOF1 EMC8 ENPP3 EPB41 EPC2 ESRRB ETF1 ETV6 EVL EXOC4 EZH2 FAF1 FAM13B FAM168A FAM171A1 FAM3C FBXL13 FBXO5 FCHO2 FDPS FKBP5 FLNA FNIP2 FRRS1
FRS2 GALNT2 GAPVD1 GART GATAD2B GATD1 GCN1 GDA GFOD1 GGA2 GGNBP2 GNB1 GOLM2 GOT2 GPC5 GRB2 GSE1 GSK3B GSTO1 GTF3C2 H2BC8 HBS1L HDAC4 HDAC7 HDAC8
HEPH HERC1 HERC2 HIC2 HIP1 HIPK2 HMBOX1 HP1BP3 HPCAL1 HSP90B1 HSPA5 HSPA9 IDE IFT88 IGF2BP2 IMMP1L IMMP2L INPP5B INTS4 IPO11 IPO7 IST1 ITFG1 JARID2 KANSL1
KAT6A KATNBL1 KDM5A KHDC4 KIF15 KIF2A KIF2C KMT2A KMT2C KMT2E KMT5A KRT18 KRT19 KRT8 LARP4B LASP1 LCORL LDHA LDLR LGALS8 LIMS1 LONP2 LRBA LRIG1 LRP12
LRRC61 LRRC69 LTAP1 LTN1 LUC7L LUC7L3 LYN MACF1 MACO1 MAML2 MAN1A1 MAN2C1 MAPK1 MAPK8 MARCHF3 MARCHF6 MARF1 MARK3 MBD4 MBD5 MBOAT2 MCCC1 MCEE MCM4 MCM6
MEF2C MEIS1 MFSD2B MGA MICAL3 MLLT10 MMS22L MOB3B MPHOSPH9 MPZL1 MRRF MSI2 MSN MTHFD1L MTMR9 MVD MYO1D MYO3B NACA NAV1 NCAM2 NCKAP1 NCOA1 NDC1 NEB
NEBL NEDD4 NEMP1 NFAT5 NFE2L2 NFX1 NIBAN1 NPRL3 NRDC NUDC NUP153 NUP98 NUSAP1 OGDH PAFAH1B2 PAXBP1 PCM1 PCMT1 PDIA5 PDS5A PEAK1 PELI1 PEX26 PFKFB4 PHC2
PHF14 PHF20 PI4KA PIBF1 PICALM PIK3CA PIK3CB PIP5K1C PITHD1 PKD1 PLCD1 PLCL1 PLEKHB2 PMPCA PMS1 POLA1 POLE POLE2 PPA1 PPIL2 PPM1G PPME1 PPP1R12A PPP1R8 PPP2R5E
PRKCA PRKCB PRKDC PRR14L PSMB3 PSMB5 PSME4 PTGES2 PUM1 PUS7 QSER1 RAB14 RAB3GAP1 RAB6A RABEP1 RAI1 RAI14 RANBP9 RBBP6 RBFOX2 RC3H1 RC3H2 RCOR1 RELN REST
REV3L RFC2 RHOA RHOH RHOT1 RNASE3 RNF114 RNF115 RNF215 RNF217 RPL22 RPL30 RPL35A RPL9 RPRD2 RPS15 RPS2 RYBP SAMSN1 SBNO1 SCAND3 SCFD2 SCN9A SEL1L3 SENP6
SEPTIN11 SEPTIN9 SERINC1 SETD2 SETD5 SLC27A5 SLC33A1 SLC38A9 SLC6A6 SLC7A11 SLC7A6 SLCO2B1 SLTM SMC1A SMCHD1 SMYD3 SND1 SNRNP40 SNRPE SNX24 SOS2 SOX6 SPATA17 SPC25 SPG11
SPIRE1 SRMS SRRM2 SSBP2 STIP1 STK24 STON2 STRBP STRIP2 SUGCT SUMF1 SYNJ2 SZRD1 TAC4 TAF1D TAF2 TAF3 TAF4B TAOK1 TBC1D14 TBC1D22A TBC1D5 TBL1X TCF12 TCF3
TEAD1 TENT2 TGFB1 THADA TIAM2 TICRR TIMP1 TJP1 TLK1 TM9SF4 TMC6 TMEM108 TMEM184B TNIK TNKS TOMM6 TRAF3 TRAK1 TRAPPC12 TRIM4 TSLIG1 TTC1 TTC7B TTLL10 TXNRD1
TYW1 UBA6 UBAP2 UBE2E1 UBE2E3 UBE2G2 UBE2K UBE2L3 UBL4A UBR4 UBTF UCK2 UPF3B UQCRC2 USP3 USP32 VAPA VAV1 VMP1 WARS1 WDHD1 WDR26 WDR76 WIPF2 WTAP
XPO5 XPOT XRN2 YARS1 YIPF4 YME1L1 YWHAQ ZC3HAV1 ZCCHC7 ZEB2 ZFAND3 ZFP36L2 ZFPM2 ZMYND8 ZNF106 ZNF148 ZNF215 ZNF280B ZNF318 ZNF644 ZNHIT6 ZYG11B ZYX ZZZ3
